# ARID1A

Organism: Homo sapiens
Source: Harmonizome dataset LINCS L1000 CMAP CRISPR Knockout Consensus Signatures
Set type: gene perturbation
Association: gene-gene associations by differential expression of gene A following perturbation of gene B
Measurement: gene expression by L1000 assay

AT rich interactive domain 1A (SWI-like). This gene encodes a member of the SWI/SNF family, whose members have helicase and ATPase activities and are thought to regulate transcription of certain genes by altering the chromatin structure around those genes. The encoded protein is part of the large ATP-dependent chromatin remodeling complex SNF/SWI, which is required for transcriptional activation of genes normally repressed by chromatin. It possesses at least two conserved domains that could be important for its function. First, it has a DNA-binding domain that can specifically bind an AT-rich DNA sequence known to be recognized by a SNF/SWI complex at the beta-globin locus. Second, the C-terminus of the protein can stimulate glucocorticoid receptor-dependent transcriptional activation. It is thought that the protein encoded by this gene confers specificity to the SNF/SWI complex and may recruit the complex to its targets through either protein-DNA or protein-protein interactions. Two transcript variants encoding different isoforms have been found for this gene. [provided by RefSeq, Jul 2008] (NCBI Entrez Gene Database, 8289)

Increased expression (249):
MMP1, SERPINB2, TUBB6, PEG10, G0S2, AKAP12, DHRS2, FN1, CX3CR1, NRCAM, DKK1, EFEMP1, HSPA2, FHL1, CD9, LTF, CRYAB, ANXA3, ADRB2, UCHL1, MEN1, CCN3, TPD52L1, MT1E, BAMBI,
CHIC2, DMD, HSPA1A, PCOLCE2, NRIP3, SLPI, SYNE3, CCN2, SYNGR3, AMDHD2, KRT14, PFN2, PNMA2, ITGAM, VSIG4, GPX3, SLC2A3, TM4SF1, CLTB, AMOTL2, NAMPT, PPP1R15A, FOXG1, ADM, PFKP,
TYMS, MAMLD1, FRMD4B, FOSL1, COL4A5, EXT1, FAM171A1, YBX3, VLDLR, ZBED2, ARMCX1, MAGEA1, SACS, PIEZO2, RHOB, SCG5, HK2, TJP2, SGCE, ARPP19, S100A8, CADM1, OXTR, ASNS, BMP2,
SNAPC1, RGS2, RELB, GPER1, EMP1, SLN, INHBA, TRIB3, STC2, LCN2, ME2, RCAN2, TPD52L2, NIBAN1, THBS1, TMEM185B, XIC, DDIT3, MT1HL1, CAV1, LAMB1, MAOB, PTPRK, TPM4, ANGPTL4,
DNTT, FOXD1, MYOF, COG7, GATA6, TCEAL1, PLEKHB1, CXCL8, SH3TC1, CD44, PPP2CB, TGFBR3, TENT5A, CNTN1, GCA, CYTH1, MAGEA3, STAM, NOP16, HS2ST1, CA3, FABP5, WWC1, ABCA8, AURKB,
SULT1C2, RAB4A, KLK5, AAMDC, OXSR1, IL6ST, SERPINB8, SNAP25, BAG2, NAV3, FOLR1, GALNT14, PLOD2, AK1, IFRD1, CCNA2, NXN, CHGB, IL1RAP, S100A9, MRPS12, ANKRD1, ALOX5AP, WASF3, DCN,
KIF5B, MFAP4, ARID4A, LRRC17, FBN2, TUFT1, PPFIBP1, MEG3, ENC1, FZD2, CENPE, GLUL, TARS1, NECTIN3, GAB2, IGFBP6, MAP1A, CDKN2C, HSPA6, PLBD1, RELN, COL16A1, KLF10, SVIL, LAMA2,
CRY1, FMOD, ELL2, HSPA4L, ACSL4, CD163, COCH, MAGEA12, IPO13, NEAT1, MAGEA4, IL13RA2, SGK1, MYC, RGS4, CORO1C, TRH, ODAM, KPNA2, RNPS1, CDK7, PVR, SERPINA3, IL1R2, COLEC12,
MYBPC1, YME1L1, ATP6V0E1, TOX, SCN3A, FERRY3, TLR2, SIX1, PLCB1, PSMD2, LOX, TGM1, GMFB, CCDC86, BCAT1, CHORDC1, TNNC1, IFITM3, SRPX, AHSA1, AGAP1, TBCB, SOAT1, UCK2, IL33R,
HBEGF, CHI3L2, PELI2, EDN1, ADAMTS3, CCDC88A, PKP2, PIM1, KLK11, GAS7, TXNRD1, PITX3, PLLP, LGR5, CEBPG, ADGRL2, VAPA, HMOX1, CCN5, RFTN1, IPO7, KDM3A, SNX24, SNHG14

Decreased expression (250):
CEACAM5, AGR2, TOX3, CLC, THY1, EPHX1, BPHL, CEACAM6, LSM5, ST6GALNAC2, JCHAIN, SDC1, TST, IDO1, DAXX, TNFSF10, RUNX3, ZDHHC6, PRDX2, CCNF, SCGB2A2, AQP3, CDH1, DNAJC12, TMT1A,
CSF2RB, DNAJA3, PLXNB2, LXN, KRT20, MMP12, SEC62, RAPSN, ADIRF, CYB561, FGFR3, PDE4B, GALNT7, MUC4, CYP2B6, HCRT, INSR, SORD, ADAT1, TSPAN13, GREM1, EIF1AY, SCD, ADD3, DNASE1L3,
CPA3, PCCA, DCXR, TFF1, FBP1, METRN, ZBTB18, ALDOB, ABCC5, CTSK, PBX1, SRGN, TRIB2, HNMT, ALCAM, SEL1L3, ORC1, ZFP36L1, POU2AF1, SCGB1D2, CRIP2, INHBB, WDTC1, LY75, COL10A1,
GSTA1, NQO2, NUDCD3, ALB, SORBS2, GATA2, ACOX2, CRYBG1, SLAMF7, UGT2B28, CCND1, CDK19, RUSC1, CCL5, SERPINB5, TFF3, FIS1, GOLM1, FUCA1, PLVAP, EAF2, SRD5A1, CCL19, SKAP2, SPARC,
NMRK1, TSC22D3, TADA2A, SLC25A1, RNF187, CD27, OLFM4, SUCLG2, GLG1, AVL9, CD40, DCPH1, CRAT, IGFBP4, KRT8, L1TD1, WWP2, KDR, CES3, TMBIM6, ALDH5A1, ST6GAL1, CTSS, HPGD, FGFR2,
LIN28A, THEM6, PPP3CA, MLPH, FASN, MAP3K5, CD200, ATP6AP2, PDIA3, DHCR24, KDM5D, CTSW, PPP1R10, CD93, PSPC1, DEFA5, ANO1, MPO, CCL21, NTS, SCD5, TNC, FBXO28, PCDH17, AUTS2,
CRK, IGFBP2, ABCC4, RBM47, ACSL5, NUCKS1, ALDH6A1, TSPAN12, HMGCS2, G6PC1, LDLRAP1, NRN1, SELENBP1, MSMO1, CEBPA, KCNJ2, CMPK1, P4HB, PBLD, VAV3, TMEM204, TIMM17B, RPS4Y1, COL18A1, KLRB1,
CXCL12, YWHAB, HLA-DOB, AKR7A2, RAB21, PON2, FOXA1, APOL1, ERBB2, FMO3, DPYSL3, ALG5, SERF2, QPCT, GRB7, PFKL, ERGIC3, GPX2, SFTPA2, TMPRSS2, EIF2AK2, TRAF5, SLC12A2, RAP1GAP, GGCT,
CH25H, RAB38, ZMYND8, ZNF589, PDCD4, BSCL2, DIAPH2, AQP1, RFNG, PHF20, PLEKHA5, PTK6, CXCL9, PLA2G7, NANOG, EGLN3, SLC30A1, SEMA4C, RPS26, FLOT2, CELSR1, POGLUT1, GPD1L, NAAA, FABP1,
LMO2, APLP2, TGM2, SERPINB9, DEGS1, EIF4B, HAL, HOXA5, CD209, MICALL1, PHACTR4, NLGN4X, IARS2, TENT5C, MKNK2, CIAPIN1, ANKS1A, CYP4F3, ICMT, UGDH, SLC26A3, PPA2, CX3CL1, CORO1B, EPHB2

Link: https://ncbi.nlm.nih.gov/gene/8289
